Organism: Homo sapiens
Source: Harmonizome dataset LINCS L1000 CMAP Signatures of Differentially Expressed Genes for Small Molecules
Set type: small molecule perturbation
Association: gene-small molecule associations by differential expression of gene following small molecule perturbation
Measurement: gene expression by L1000 assay

Increased expression (57):
1060P11.3 ABCB1 ACSL3 ADGRG2 ARMCX3 BBX CARMIL1 CDKN1A CEP15 COL9A3 CRABP1 CSK DDIT4 DNAJB1 DNAJB9 DNAJC12 EDEM1 EIF5A ELAPOR1 FAM107A FOXO3 GLRX GNE GPM6B HSPA2
IDI1 IER5 IFI27 IGF1R INPP1 KAT6B MAGED1 MCOLN1 MTSS1 NDNF NEDD9 NFKBIA PADI2 PBX1 PHLDA1 PIAS1 PLIN2 PROM1 ROBO1 RYBP SERPINA3 SERPINA5 SLC1A1 SLC30A1 SPDEF
SPOCK1 SYBU TFF3 TIPARP TMX4 TSPAN13 TXNIP

Decreased expression (65):
ACSL1, ADGRE5, CBX6, CCL20, CEBPA, COL3A1, COL5A1, COL6A3, CRISP3, CX3CR1, CXCL9, ELF3, FOLH1, GBP1, GIMAP4, GNL3, GRWD1, HEATR1, HLA-C, HOPX, ID4, IFRD2, IGFBP2, IGFBP3, IMPDH2,
JUP, LAMA4, LEF1, LGALS3BP, MAFB, MARCKS, MEF2C, MET, NHP2, NID2, NOP16, NPM1, NR2F1, NREP, PIK3C2B, PLBD1, PLS3, PNP, PRKDC, PRR7, RGS4, RGS5, RRS1, SOX4, SPINK1,
SRM, ST7, STEAP1, TARBP1, TKT, TLE1, TP53, TPM2, TSPAN8, TXNRD1, TYRP1, UCHL1, UQCRH, VNN1, WDR3

Set: BRD-A18917088_ESTRADIOL_VCAP_6.0_h_10.0_um
